# MK-8353_SW480

Organism: Homo sapiens
Source: Harmonizome dataset Tahoe Therapeutics Tahoe 100M Perturbation Atlas
Set type: drug perturbation
Association: gene-drug perturbation associations by differential expression of gene following drug perturbation
Measurement: gene expression by RNA-seq

MK-8353 perturbation in SW480 cell line (Tahoe Therapeutics)

Increased expression (100):
- ROBO2 (roundabout guidance receptor 2)
- HSP90AA1 (heat shock protein 90 alpha family class A member 1)
- ASPH (aspartate beta-hydroxylase)
- INTS6 (integrator complex subunit 6)
- WWOX (WW domain containing oxidoreductase)
- NAV2 (neuron navigator 2)
- IMMP2L (inner mitochondrial membrane peptidase subunit 2)
- ENO1 (enolase 1)
- HSP90AB1 (heat shock protein 90 alpha family class B member 1)
- NKD1 (NKD inhibitor of Wnt signaling pathway 1)
- AHNAK (AHNAK nucleoprotein)
- NFAT5 (nuclear factor of activated T cells 5)
- RPS2 (ribosomal protein S2)
- RAD51B (RAD51 paralog B)
- VCL (vinculin)
- CDK6 (cyclin dependent kinase 6)
- DSPP (dentin sialophosphoprotein)
- RPS8 (ribosomal protein S8)
- RPS12 (ribosomal protein S12)
- DNAJC5 (DnaJ heat shock protein family (Hsp40) member C5)
- SLC38A2 (solute carrier family 38 member 2)
- SET (SET nuclear proto-oncogene)
- TNS3 (tensin 3)
- EXOC4 (exocyst complex component 4)
- TBC1D8 (TBC1 domain family member 8)
- DST (dystonin)
- HSPD1 (heat shock protein family D (Hsp60) member 1)
- SAMD4A (sterile alpha motif domain containing 4A)
- EZR (ezrin)
- SERINC5 (serine incorporator 5)
- NPM1 (nucleophosmin 1)
- HIVEP2 (HIVEP zinc finger 2)
- ZSWIM6 (zinc finger SWIM-type containing 6)
- TPM3 (tropomyosin 3)
- SDK1 (sidekick cell adhesion molecule 1)
- YAP1 (Yes1 associated transcriptional regulator)
- EEF1A1 (eukaryotic translation elongation factor 1 alpha 1)
- IGF2BP2 (insulin like growth factor 2 mRNA binding protein 2)
- SMAD3 (SMAD family member 3)
- PDLIM5 (PDZ and LIM domain 5)
- APLP2 (amyloid beta precursor like protein 2)
- GMDS (GDP-mannose 4,6-dehydratase)
- COBL (cordon-bleu WH2 repeat protein)
- SIK3 (SIK family kinase 3)
- ADGRL2 (adhesion G protein-coupled receptor L2)
- RABGEF1 (RAB guanine nucleotide exchange factor 1)
- BACE2 (beta-secretase 2)
- UBAP2 (ubiquitin associated protein 2)
- DIAPH2 (diaphanous related formin 2)
- BPTF (bromodomain PHD finger transcription factor)
- SPATA13 (spermatogenesis associated 13)
- WNK1 (WNK lysine deficient protein kinase 1)
- EGFR (epidermal growth factor receptor)
- YWHAE (tyrosine 3-monooxygenase/tryptophan 5-monooxygenase activation protein epsilon)
- AGAP1 (ArfGAP with GTPase domain, ankyrin repeat and PH domain 1)
- SPTAN1 (spectrin alpha, non-erythrocytic 1)
- NCEH1 (neutral cholesterol ester hydrolase 1)
- GSPT1 (G1 to S phase transition 1)
- CDH13 (cadherin 13)
- HDAC4 (histone deacetylase 4)
- LMO7 (LIM domain 7)
- SMC1A (structural maintenance of chromosomes 1A)
- HSPA8 (heat shock protein family A (Hsp70) member 8)
- DOCK4 (dedicator of cytokinesis 4)
- TBL1XR1 (TBL1X/Y related 1)
- PPP1R15A (protein phosphatase 1 regulatory subunit 15A)
- EHBP1 (EH domain binding protein 1)
- KTN1 (kinectin 1)
- MBNL2 (muscleblind like splicing regulator 2)
- SMURF2 (SMAD specific E3 ubiquitin protein ligase 2)
- ITPRID2 (ITPR interacting domain containing 2)
- ITPR2 (inositol 1,4,5-trisphosphate receptor type 2)
- SLC12A2 (solute carrier family 12 member 2)
- RPL4 (ribosomal protein L4)
- PTPRK (protein tyrosine phosphatase receptor type K)
- MYCBP2 (MYC binding protein 2)
- LPP (LIM domain containing preferred translocation partner in lipoma)
- KPNA4 (karyopherin subunit alpha 4)
- MAML2 (mastermind like transcriptional coactivator 2)
- SQSTM1 (sequestosome 1)
- MED13 (mediator complex subunit 13)
- KLF5 (KLF transcription factor 5)
- ANO1 (anoctamin 1)
- RFX3 (regulatory factor X3)
- TAS2R14 (taste 2 receptor member 14)
- ASAP1 (ArfGAP with SH3 domain, ankyrin repeat and PH domain 1)
- MYO1E (myosin IE)
- ZBTB20 (zinc finger and BTB domain containing 20)
- MT2A (metallothionein 2A)
- LRMDA (leucine rich melanocyte differentiation associated)
- CCT6A (chaperonin containing TCP1 subunit 6A)
- RCOR1 (REST corepressor 1)
- SFPQ (splicing factor proline and glutamine rich)
- TSC22D1 (TSC22 domain family member 1)
- CHST11 (carbohydrate sulfotransferase 11)
- MBNL1 (muscleblind like splicing regulator 1)
- CD44 (CD44 molecule (IN blood group))
- TTC3 (tetratricopeptide repeat domain 3)
- MCC (MCC regulator of Wnt signaling pathway)
- SVIL (supervillin)

Decreased expression (100):
- TMSB10 (thymosin beta 10)
- KRT18 (keratin 18)
- GAPDH (glyceraldehyde-3-phosphate dehydrogenase)
- TPT1 (tumor protein, translationally-controlled 1)
- POLR2A (RNA polymerase II subunit A)
- KDM3A (lysine demethylase 3A)
- H1-0 (H1.0 linker histone)
- ESYT2 (extended synaptotagmin 2)
- HMGA1 (high mobility group AT-hook 1)
- RPS24 (ribosomal protein S24)
- KRT8 (keratin 8)
- EEF2 (eukaryotic translation elongation factor 2)
- GARS1 (glycyl-tRNA synthetase 1)
- SERPINE1 (serpin family E member 1)
- HSPA5 (heat shock protein family A (Hsp70) member 5)
- BIRC6 (baculoviral IAP repeat containing 6)
- BRWD3 (bromodomain and WD repeat domain containing 3)
- RPLP0 (ribosomal protein lateral stalk subunit P0)
- DIAPH3 (diaphanous related formin 3)
- OXR1 (oxidation resistance 1)
- OGA (O-GlcNAcase)
- SLC25A5 (solute carrier family 25 member 5)
- PPFIBP1 (PPFIB scaffold protein 1)
- RPS21 (ribosomal protein S21)
- RBM39 (RNA binding motif protein 39)
- ZNF292 (zinc finger protein 292)
- THOC2 (THO complex subunit 2)
- MIS18BP1 (MIS18 binding protein 1)
- SLC25A36 (solute carrier family 25 member 36)
- LUC7L3 (LUC7 like 3 pre-mRNA splicing factor)
- USP3 (ubiquitin specific peptidase 3)
- S100A6 (S100 calcium binding protein A6)
- PTMA (prothymosin alpha)
- RPL34 (ribosomal protein L34)
- WDR45B (WD repeat domain 45B)
- NUCKS1 (nuclear casein kinase and cyclin dependent kinase substrate 1)
- NDRG1 (N-myc downstream regulated 1)
- RPLP1 (ribosomal protein lateral stalk subunit P1)
- CDK8 (cyclin dependent kinase 8)
- RPL36A (ribosomal protein L36a)
- RAB6A (RAB6A, member RAS oncogene family)
- KRT19 (keratin 19)
- UBA6 (ubiquitin like modifier activating enzyme 6)
- ANLN (anillin, actin binding protein)
- PAN3 (poly(A) specific ribonuclease subunit PAN3)
- IARS1 (isoleucyl-tRNA synthetase 1)
- GNAS (GNAS complex locus)
- GOLGA4 (golgin A4)
- ASNS (asparagine synthetase (glutamine-hydrolyzing))
- SCD (stearoyl-CoA desaturase)
- RPL35A (ribosomal protein L35a)
- HSP90B1 (heat shock protein 90 beta family member 1)
- MORF4L2 (mortality factor 4 like 2)
- ARL6IP1 (ARL6 interacting reticulophagy regulator 1)
- PFN1 (profilin 1)
- TAF1D (TATA-box binding protein associated factor, RNA polymerase I subunit D)
- EIF4A1 (eukaryotic translation initiation factor 4A1)
- MATR3 (matrin 3)
- CCDC82 (coiled-coil domain containing 82)
- AVL9 (AVL9 cell migration associated)
- AP3B1 (adaptor related protein complex 3 subunit beta 1)
- TMEM41B (transmembrane protein 41B)
- UBE2B (ubiquitin conjugating enzyme E2 B)
- CEP95 (centrosomal protein 95)
- PIK3C2A (phosphatidylinositol-4-phosphate 3-kinase catalytic subunit type 2 alpha)
- MT1X (metallothionein 1X)
- DDX17 (DEAD-box helicase 17)
- ANXA2 (annexin A2)
- SBF2 (SET binding factor 2)
- NF1 (neurofibromin 1)
- NPEPPS (aminopeptidase puromycin sensitive)
- ZMYM2 (zinc finger MYM-type containing 2)
- OSBPL3 (oxysterol binding protein like 3)
- MYL12B (myosin light chain 12B)
- RPL19 (ribosomal protein L19)
- P4HA1 (prolyl 4-hydroxylase subunit alpha 1)
- WDFY2 (WD repeat and FYVE domain containing 2)
- RPL13A (ribosomal protein L13a)
- MARK3 (microtubule affinity regulating kinase 3)
- MARCHF6 (membrane associated ring-CH-type finger 6)
- MTF2 (metal response element binding transcription factor 2)
- ERO1A (endoplasmic reticulum oxidoreductase 1 alpha)
- TNFRSF10B (TNF receptor superfamily member 10b)
- DDIT4 (DNA damage inducible transcript 4)
- ACTG1 (actin gamma 1)
- ARHGEF12 (Rho guanine nucleotide exchange factor 12)
- STARD4 (StAR related lipid transfer domain containing 4)
- STK4 (serine/threonine kinase 4)
- IER3 (immediate early response 3)
- RPL12 (ribosomal protein L12)
- COG5 (component of oligomeric golgi complex 5)
- RLF (RLF zinc finger)
- RPL27A (ribosomal protein L27a)
- NCOR1 (nuclear receptor corepressor 1)
- GCC2 (GRIP and coiled-coil domain containing 2)
- ATP5F1B (ATP synthase F1 subunit beta)
- PGK1 (phosphoglycerate kinase 1)
- RPL11 (ribosomal protein L11)
- TRA2A (transformer 2 alpha homolog)
- COPB2 (coat protein complex I subunit beta 2)
